Gene set: Top 50 Human Platelet-Expressed Genes PMID18839115
Species: Homo sapiens
Database: Enrichr library HDSigDB Human 2021
Study: PMID:18839115
Set type: gene signatures collected for Huntington's disease research
Resource: https://www.hdinhd.org/

Genes (46):
FTH1, H2AC8, MYL12A, HBD, CLU, NRGN, TUBA4A, ACTB, PF4V1, PGRMC1, PF4, MYL6, HBB, CD99, FLNA, B2M, PTMA, F13A1, TOP3B, TLN1, YWHAH, PKM, MYL12B, TAGLN2, H2AC20,
TMSB4X, CCL5, HBA1, H3-3A, GAPDH, H3-5, NCOA4, HBA2, ITGA2B, SPARC, GPX1, OAZ1, H2AC4, MLH3, H2BC13, H2AC19, H2AC18, GNAS, PPBP, UBC, RGS10
